Splicing-Dependent Rest Cause Deafness GSE111602 1
Mus musculus, Enrichr library RNAseq Automatic GEO Signatures Mouse

Study: GSE111602
Set type: genes differentially expressed between conditions of a GEO RNA-seq study

Up-regulated or higher (250):
Zfp54, Cnot3, Cerk, Arf5, Dynll2, Hspa5, Tbx3, Cfap90, Ngly1, Bbln, 2610524H06Rik, Dtymk, Sdc3, Maf1, Spon1, Apeh, Btbd1, Exosc4, Cyth3, Tmem132c, Smg9, Mpc2, Neto1, Trim35, Tmem254,
Syde1, Abr, Vps4a, Rsph1, Trp53inp2, Faf1, Itm2c, Arpc4, Tmem59l, Emc3, Zfp706, Cadm4, Isoc1, Nrarp, Clptm1l, Nfic, Ptov1, Nisch, Cyrib, Stac, Tle6, 1500009L16Rik, Saraf, Mest, Slc49a4,
Gm8730, Herpud1, Asb1, Nsmce4a, Spint2, Mus81, Eif2b2, Ube2d2a, Eng, Actr3, Nos3, Mdk, Gm9847, Yju2, Tmem41a, Cant1, Cst3, Slc3a2, Capg, Ahcyl1, Zfp605, Csnk1g3, Rac3, Plcg1, Vwa1,
Grm7, Galk1, Htr2c, Selenom, Nucleolin, Sulf2, Ube2e2, Socs3, Dlk1, Spock2, Hexb, Yif1b, Terf2ip, Tapt1, Paqr4, Sh3bp5l, Pus1, Urgcp, Fbln1, Agfg1, Slc12a4, Bok, Atp1b2, Plk2, Vxn,
Fbxl15, Nfs1, Coa6, Vars2, Nradd, Hspbp1, Prkcz, Spock3, Nos1, Rad23a, Plac9, Abhd12, Cnp, Adam23, Ctu2, H2ac19, Nacc1, Klhdc8b, Tmem163, Ndufaf8, Creld1, Cyp26b1, Radil, Ing5, Mvd,
Rnf227, Plppr4, AK157302, Snhg11, Stoml1, Nuggc, Slc6a9, Lmo4, U2af2, Syngr3, Coq5, Rerg, Smim45, Sarm1, Gas6, Ccdc85a, Taok2, Ptk7, Pgrmc1, Snrpb, Tram1l1, Zfp747, Gm15500, Rcan2, Ero1a,
Adat3, Pdia3, Clint1, Atp13a1, Tssc4, Pxylp1, Necap2, Slc39a11, Chchd10, Cpne6, Men1, Ung, Nfkb2, Tsn, Gm12222, Otx2, Cactin, Ankrd13a, Fbxl18, Mfsd12, Gm15452, Cntfr, Tgfbr3, Vsnl1, Blcap,
Ccdc124, Pomgnt1, Hacl2, Slc25a11, Slc5a5, Htra2, Caly, Dvl2, Impdh1, Tm7sf3, Nfkbib, Ctbp1, Ctdp1, Efna5, Bsg, Lynx1, Arrb2, Aup1, Lamp1, Apoe, Tm9sf3, Sack1d, Aplp2, Cops8, Ift54,
Utp14b, Gse1, Ttyh3, B4galt5, Magel2, Pcbd2, Eif3s6-ps2, Prox1, Slc24a3, Git2, Spring1, Pgls, Ppp1ccb, Rsph4a, Gng4, Rhobtb2, Glce, Zyx, Mtf2, Plpp6, Limk1, Jun, Gabrg1, Ormdl3, Rpl3-ps1,
Irak4, Tbc1d9b, Erbb3, Dnaaf3, Ralgds, Klhl26, Pgam5, Mrps6, Mal2, Gadd45gip1, Hk1, Afg3l2, Bcl2l1, Pakap, Fbxo28, Zic2, Caln1, Cd81, Vapb, Nxn, Lrrn2, Cobl, Synpr, Vat1, Fbxw8

Down-regulated or lower (250):
Rai14 Usp9x Atp11b Twf1 Ankfy1 Mak16 Taf1d Ppil4 Prdx2-ps1 Serpinc1 BC030499 Cdc73 Rc3h2 Mysm1 Lsm14b Rbm3 Glcci1 Dbi Lmln Metap1d Gm37102 Amer3 2610008E11Rik Prickle1 Pik3c2b
Hnrnph1 Rph3a Trim33 Snap25 Semp2l1 Prc1 Zfp157 Nsrp1 Fam32a Med6 Dgat1 Akap10 Gm3373 Septin2 Ptprz1 Zscan21 Rab12 Trim23 Smg1 Scube1 Mef2c Dstyk Nasp Irs1 GM9747
Rabgap1l Tardbp Cacng2 Zfp267 Hectd4 Clk4 Nav2 Vcan Rbm39 Ccne2 AW554918 Plxna4 Map2 Wdr83os Rpl3 Ppfia1 Strn3 Ccser2 Zfp760 Clvs1 Gm14418 Rnf157 Smc1a Ssbp3 Tmem161b
Snrpb2 Zfp329 Cdk8 Cep295 Schip1 Ldb2 Tmed5 Asph Rgs8 Cdc7 Gng14 Prkab1 Upf3b Acvr1 Zfp711 Gabrg2 Itch Arhgef18 Cip2a Zdhhc21 Myef2 Zkscan1 Gm13622 Adgra3 Gtf3c3
Rpl17-ps10 Nmnat2 Rab3gap1 Tnik Nudt5 Fryl Rpl5 Rps23 Heatr5a Srsf11 Nlgn1 Ssb GM10040 Pcnx1 Rab3c Spta1 Mfn1 Kif2a Zfp207 Gm13642 Relch Zgrf1 Wdr72 Cntnap5c Gm34727
Gm15446 Angptl3 Plp2rt Gm42927 Unc13a F2rl2 Lztfl1 Ralgapa2 Gm13301 Capza1 Evi2 Actl6b Cplx1 Pcdha4 Gm6356 Nfasc Ncapg Cebpz Trim67 AU022252 Top2a Pole Smim7 Kcnj3 Mn1
Sbno1 Gm37201 Rpl10 Usp35 Slc17a9 Gm43493 Fmnl2 Gm17051 Tmem69 Nin Haus6 Ift80 Tnr Tex30 D2hgdh Styx-ps Rplp0 Hmgn5 G2e3 Brd1 Gm9727 Zbtb44 Ercc5 mt-Co2 Aktip
Smad1 Hs3st3b1 Smim15 Mettl17 Gm45038 Kcnk3 Rtraf-ps Iqsec3 Cer1 Tiam2 Slc6a18 Zfc3h1 Pasd1 Chek2 Zfp617 Gm28557 Cplane1 Cenpl Adgrb3 Sall1 Farsa Htr2a Tbk1 Rtkn2 Gm3375
Fnip1 Adgrl2 P2ry12 Bsn Ankle2 Lat2 Gm10340 Cmya5 Gm3411 Prpf4b Eif4a2 Strbp Kcnj15 Sdad1 Glra2 Klhl24 Dcx Zfp300 Pcdhga1 Bmpr2 Zfp113 Cntnap5a Pdcl Fgfr2 Zfp273
Ice1 Celsr3 Arl5a Btbd8 Slc25a17 Slc7a2 Adamts18 Cct2 Ralgps2 Lrp11 Pax3 Srsf3 Camsap1 Cwf19l2 Zfp488 Myt1l Col4a3 Chgb Mgat5 Gria2 Fstl5 Gm20768 Ahcyl Ppp3cb Uba6
